CPC013 HEPG2 6H-mls-0315871.0001-10.0
Homo sapiens, Enrichr library LINCS L1000 Chem Pert

Set type: genes differentially expressed after treatment with a drug or compound
Resource: https://clue.io/

Up-regulated or higher (49):
- ADRB3 (adrenoceptor beta 3)
- AFF1 (ALF transcription elongation factor 1)
- ALPG (alkaline phosphatase, germ cell)
- ARHGAP35 (Rho GTPase activating protein 35)
- ARID4B (AT-rich interaction domain 4B)
- ATP2B3 (ATPase plasma membrane Ca2+ transporting 3)
- ATP2B4 (ATPase plasma membrane Ca2+ transporting 4)
- ATP6V1E1 (ATPase H+ transporting V1 subunit E1)
- ATXN7L1 (ataxin 7 like 1)
- BABAM2 (BRISC and BRCA1 A complex member 2)
- BCAP29 (B cell receptor associated protein 29)
- BRAP (BRCA1 associated protein)
- CD4 (CD4 molecule)
- CENPM (centromere protein M)
- CXCR1 (C-X-C motif chemokine receptor 1)
- CYP2R1 (cytochrome P450 family 2 subfamily R member 1)
- DNASE1L1 (deoxyribonuclease 1 like 1)
- DOCK6 (dedicator of cytokinesis 6)
- DTX3 (deltex E3 ubiquitin ligase 3)
- DYNLL1 (dynein light chain LC8-type 1)
- ESYT1 (extended synaptotagmin 1)
- FMO2 (flavin containing dimethylaniline monoxygenase 2)
- FPR3 (formyl peptide receptor 3)
- GAS2 (growth arrest specific 2)
- GYG2 (glycogenin 2)
- HES1 (hes family bHLH transcription factor 1)
- HLTF (helicase like transcription factor)
- HTR5A (5-hydroxytryptamine receptor 5A)
- ING1 (inhibitor of growth family member 1)
- KCNJ12 (potassium inwardly rectifying channel subfamily J member 12)
- LDB3 (LIM domain binding 3)
- MARCKS (myristoylated alanine rich protein kinase C substrate)
- MEST (mesoderm specific transcript)
- MTERF3 (mitochondrial transcription termination factor 3)
- NFX1 (nuclear transcription factor, X-box binding 1)
- NRBP1 (nuclear receptor binding protein 1)
- NRSN2 (neurensin 2)
- NRTN (neurturin)
- PCM1 (pericentriolar material 1)
- PUM2 (pumilio RNA binding family member 2)
- RAD54L2 (RAD54 like 2)
- SLC25A16 (solute carrier family 25 member 16)
- SLC25A4 (solute carrier family 25 member 4)
- SNHG20 (small nucleolar RNA host gene 20)
- SPICE1 (spindle and centriole associated protein 1)
- ST6GAL1 (ST6 beta-galactoside alpha-2,6-sialyltransferase 1)
- TMEM258 (transmembrane protein 258)
- TRMT5 (tRNA methyltransferase 5)
- ZFP36 (ZFP36 zinc finger CCCH-type)

Down-regulated or lower (55):
ZSWIM1, CYLD, BMAL1, C19orf53, HUS1, KANSL1L, GNG5, CCDC88A, DNASE1L3, CCDC40, GRK3, CATSPERZ, CFAP68, EML3, CETN3, SYNRG, DCTN1, CUL4B, BTF3P11, IKBKB, ERLIN1, PWP1, DBP, ZNF83, ZSCAN5A,
CFAP410, KYAT3, TLE1, HNF4A, CNOT6, ITGA4, ZNF821, RASGRP2, DKFZP434A062, CRIPT, C2orf68, CALM1, EAF2, CDH3, ERBB2, ELOVL6, GRIA3, CYP2E1, COIL, SYTL2, ADGRE5, CNGB1, EXTL1, MYCBP2, GMFB,
CARD10, GATA1, COPS7B, AAK1, DFFB
